Organism: Homo sapiens
Source: Harmonizome dataset LINCS L1000 CMAP Signatures of Differentially Expressed Genes for Small Molecules
Set type: small molecule perturbation
Association: gene-small molecule associations by differential expression of gene following small molecule perturbation
Measurement: gene expression by L1000 assay

Increased expression (15):
- GATA3 (GATA binding protein 3)
- CDKN1A (cyclin dependent kinase inhibitor 1A)
- PDGFA (platelet derived growth factor subunit A)
- HSPA6 (heat shock protein family A (Hsp70) member 6)
- FADS1 (fatty acid desaturase 1)
- 1060P11.3
- EPHX1 (epoxide hydrolase 1)
- BAG3 (BAG cochaperone 3)
- CEP15 (centrosomal protein 15)
- MT1M (metallothionein 1M)
- FHL2 (four and a half LIM domains 2)
- HMOX1 (heme oxygenase 1)
- TXNRD1 (thioredoxin reductase 1)
- AKR1C2 (aldo-keto reductase family 1 member C2)
- HSPA1A (heat shock protein family A (Hsp70) member 1A)

Decreased expression (11):
- CD24 (CD24 molecule)
- CD36 (CD36 molecule (CD36 blood group))
- CEMIP2 (cell migration inducing hyaluronidase 2)
- DDIT4 (DNA damage inducible transcript 4)
- GOLGA8A (golgin A8 family member A)
- HES1 (hes family bHLH transcription factor 1)
- HOPX (HOP homeobox)
- HPGD (15-hydroxyprostaglandin dehydrogenase)
- KRT18 (keratin 18)
- LUM (lumican)
- RGS1 (regulator of G protein signaling 1)

Gene set: BRD-K33583600_ISOLIQUIRITIGENIN_A375_6.0_h_10.0_um
